Organism: Homo sapiens
Source: Enrichr library LINCS L1000 Chem Pert
Set type: genes differentially expressed after treatment with a drug or compound
Resource: https://clue.io/

Up-regulated or higher (65):
ABLIM1 ALDH1A1 ANXA3 AP1M2 ASNS ASS1 ATP6V0D1 AZGP1 BLVRB CD14 CD163 CD24 CFB CRYAB CXCL12 CYP51A1 DAB2 DKK1 EPB41L4B ERAP2 EZR FBLN2 FXYD5 GPX3 HBB
HMGCS1 HMOX1 HSPA1A HSPB8 HTATIP2 IFI6 IFIT3 IFITM1 IGHM IGKC IGKV1-5 IGL IGLL3P IL32 ISG15 KLF6 KRT14 LPCAT1 MARCKS MTSS1 NEFH NQO1 OLFML3 PAWR PER3
REEP1 RRAGD S100P SFN SLC7A7 SNX11 SPINK1 STAB1 STK10 SULT1C2 SYBU TSC22D3 TSPAN4 TTC39A VAT1

Down-regulated or lower (30):
ADAMTS1, ARL4C, SPRY2, MYC, DNM1L, COL1A2, PON3, CD9, COL6A1, RRM2, WNT5A, PDE4B, CTSZ, SPARCL1, ADRB2, RGS2, PTPRK, VCAN, DUSP5, FOSL1, TMEM158, IGFBP3, EMG1, H4C3, CHN1,
LOC100505650, AMIGO2, TNC, NOP2, DUSP6

Gene list: LJP005 HCC515 24H-GSK-690693-10
